# NPTX2

Organism: Homo sapiens
Source: Harmonizome dataset LINCS L1000 CMAP CRISPR Knockout Consensus Signatures
Set type: gene perturbation
Association: gene-gene associations by differential expression of gene A following perturbation of gene B
Measurement: gene expression by L1000 assay

neuronal pentraxin II. This gene encodes a member of the family of neuronal petraxins, synaptic proteins that are related to C-reactive protein. This protein is involved in excitatory synapse formation. It also plays a role in clustering of alpha-amino-3-hydroxy-5-methyl-4-isoxazolepropionic acid (AMPA)-type glutamate receptors at established synapses, resulting in non-apoptotic cell death of dopaminergic nerve cells. Up-regulation of this gene in Parkinson disease (PD) tissues suggests that the protein may be involved in the pathology of PD. [provided by RefSeq, Feb 2009] (NCBI Entrez Gene Database, 4885)

Increased expression (249):
SSBP2, GPC3, SELENOP, CXCL14, RGS5, MAP7, PDGFD, PLA2G2A, CHEK2, XPO7, HOXC6, WDR7, BEX4, MAB21L2, MFAP5, PCSK1, ASS1, COL15A1, OLFM1, TYRP1, BEX3, HSD17B2, ALDH7A1, SDC2, CLCA4,
SPRED2, LMO2, ADM, MEN1, CFH, CASP10, NRN1, LUM, AKR1B10, EMP1, AKR1C3, ELK3, MTUS1, DEPP1, PCOLCE, EEF1A2, LASP1, SPRY1, TCEAL9, EMC2, ADAMTS1, SPINK2, AKAP8, CPT1A, UQCRC2,
MAGEA3, COL3A1, HACL2, PCK1, STMN2, DLK1, CXCL12, FOXN3, MCOLN1, CDKN2C, NLGN4X, RBM3, AURKB, UBE2E3, VPS72, ANPEP, GAL, MRPS30, PLK1, PDZD2, SEPTIN10, ADH1B, EGLN3, ST6GALNAC5, COLEC12,
ADAMTS5, CLCA1, IMPA2, JAM2, MGLL, GOLPH3, CD99, NFASC, MAN2A1, DNMT3B, ITM2A, SEPTIN6, PEG3, HSPA8, PSMD10, ADA, PRKD3, ENPP2, DDX17, GMDS, HPF1, BHLHE41, SLC26A3, GRAMD2B, FABP1,
GCG, CD164, JAM3, GABRE, SLC26A2, PLSCR4, FNBP1, PBK, CPQ, SCGN, CYB5R2, MEP1A, TFRC, TLE1, ASF1B, ACTB, RET, ARHGEF40, MDH1, IFIT1, QPRT, SPINK1, FAM30A, ALDH1A2, COMMD10,
PSMC3, MMP3, ZNF207, DKK2, DOK5, CD36, INSM1, SUB1, SI, RBBP4, ETFB, CARHSP1, PDE2A, TTC1, EHBP1, GARS1, UGT2B17, DHRS11, NYNRIN, AMDHD2, CARTPT, PDGFRL, OAZ1, PBX3, CXADR,
STX7, C1orf115, ARB2A, HAPLN1, CDCA3, MOCS2, PEX2, CCT5, SVEP1, CGA, GREM1, UGT2B28, C1S, STAT3, SST, CHMP2B, CEACAM5, ZDHHC6, PLIN3, RTCB, AUH, PRELID3B, EPB41L3, LDB2, TRIP13,
LIMA1, CHRNA3, DICER1, SRSF1, RASIP1, MYO1D, KRT20, CLEC2B, SRP72, TM4SF1, RUVBL1, CMAHP, TAF9B, CHN2, TMEM126B, HTRA2, LGALS4, TUBB2A, EIF2S3, CHGA, TFPI, INA, ARHGAP32, GNG11, YIPF5,
ECI2, MCTS1, SSPN, SCGB2A2, S100A7, SLC25A20, APOLD1, SASH1, TMT1A, DCN, RNASEH2A, MAP3K7CL, TBL1XR1, MAGEA12, FAM13A, TWIST1, FGFR3, ABCB1, PLPPR4, TMEM135, GATM, REG1B, RHOA, CHMP1B, MSH2,
LMBRD1, CHST1, SERPING1, EVL, PQBP1, UQCRC1, CHN1, SERPINB6, DALRD3, AP3B1, LIN28A, MYBL2, RGL1, MSX1, NDN, REG3A, SPRY4, DPYD, HILPDA, GSTA1, JPT1, MRPS28, IARS2, CHGB

Decreased expression (249):
LTF, TACSTD2, ANXA3, TCN1, TPSAB1, CST7, JAG1, ELANE, MS4A3, NFATC3, DEFA4, ALOX5, PRTN3, CEACAM8, S100P, RNF167, MICAL2, S100A8, APOD, TARP, BMP4, ITGAM, ALOX5AP, PTK2B, AZU1,
COCH, BPI, CPA3, MMP8, RNASE2, LCN2, TLK2, RRAGA, NKG7, MSMB, ENC1, MLPH, BCL2A1, H2BC5, HTRA1, COL4A5, MNDA, NPIPB3, TSPOAP1, AZGP1, S100A12, APMAP, PRG2, PCP4, IPO13,
INHBA, COG7, IRS2, CCL4, ARG1, GADD45A, VEGFA, FCN1, TESC, PYCARD, FPR1, NOTCH2NLA, S100A9, RNASE3, CTSG, CITED2, AOC1, CCNA1, RETN, SERPINA1, ACTN1, CHD7, GPRC5A, CAMP, NCF1C,
CYBB, CTSD, CFD, ALDH2, MPO, PLEKHB1, CXCL13, PLK2, ATP8B1, FCER1G, GPM6B, NAMPT, P3H2, GEM, AKAP9, PPM1H, CYP4F3, S100A11, G0S2, CEACAM6, CTSH, RGS4, AREG, CCL5, SLCO1B3,
MMP7, P2RY13, IL7R, TGM2, CDC42EP3, PGLYRP1, CELSR2, NPC2, VAV3, ALOX15B, MICAL1, ZNF91, GREB1, METRN, ACP3, AMOTL2, TGFA, SPOCK1, CYP4B1, ZNF721, CHI3L1, HP, LITAF, EIF1AY, XCL1,
GZMK, SLCO4C1, CSRP1, CLC, KLK2, C3AR1, SLC16A4, AGR2, TMEM87A, BRCA1, STC2, FLNA, SMURF2, DDAH1, KLK3, SYNE1, CST1, MT1X, AGRN, BASP1, STK38, CSTA, MMP9, CXCL1, HGD,
PUF60, SLC22A3, ARL4C, EPX, STXBP2, TBL1X, IER5, SLC7A5, OPN3, BCL2L1, ZNF160, RNF43, HAUS2, TNNT1, CLEC5A, LBH, ODC1, CD38, CSF3R, ACSL1, NIBAN1, PAGE4, ZFP36L1, SMG7, BANK1,
PYGB, SFTPD, GPR18, SLPI, SUCO, HLA-DQA1, VAMP8, WFDC2, WSB1, LTBP1, ZBTB18, SRGN, FBXW12, INSL3, SLC14A1, ZNF394, CDK14, NXN, CD320, GPR65, PNMA2, DYSF, CD9, NEFH, PILRB,
ID1, CA12, TNIK, SVIL, CAPN3, BCAS3, ADAM9, H2BC21, CD19, CKS2, YBX3, LDB3, COLGALT2, H2BC12, CDKN1A, CX3CR1, CDH1, PDE4D, DHCR24, LSM5, MSLN, RNASET2, MINK1, TYROBP, ARPC1B,
PDZD8, CEMIP, DBF4, PLPPR1, MYLIP, BCL7B, COL9A2, PGC, RELB, DCBLD2, CELSR1, ITGB4, GSDME, KANK1, SPOCK2, ABCA3, MAP9, CCL20, GJA1, NAV2, NOTCH1, HSPA5, PTP4A1, CHD8

Link: https://ncbi.nlm.nih.gov/gene/4885
